Gene list: NPSR1
Species: Homo sapiens
Database: Enrichr library LINCS L1000 CRISPR KO Consensus Sigs
Set type: genes differentially expressed after knockdown, knockout, mutation or overexpression of the named gene
Resource: https://maayanlab.cloud/sigcom-lincs/#/Download

Up-regulated or higher (242):
ACTA1, ACTA2, ACTN2, ADCY1, ADM, AKR1C1, AKR1C2, AKR1C3, ALOX5, AMOTL2, ANTXR1, ANXA1, ANXA3, AOC3, APOD, AREG, ARG2, ASNS, ASPN, ASS1, ATF3, ATP1A2, ATP2A2, ATP6V1D, BCAT1,
BCL2L2, BTG2, C3, CADM1, CAP2, CCL20, CCN1, CCNA1, CD200, CD55, CD93, CDKN1A, CEACAM1, CEBPB, CFB, CFI, CHAC1, CHST15, CILP, CKB, CKM, CLEC2B, CLIC5, COL15A1, COL5A2,
CRISPLD2, CSRP3, CST1, CXCL10, CXCL11, CYP4B1, DES, DHRS2, DKK1, DLC1, DNAJA1, DNAJB2, DNAJB6, ECM1, EGFL6, EHD3, EIF4A2, EMP1, FABP4, FBLN1, FBXL12, FHL1, FHL2, FILIP1L, FMOD,
FN1, FXYD3, G0S2, GADD45A, GJA1, GLUL, GNAS, GNG5, GOT1, GPRC5A, GREB1, GRK5, HMOX1, HS2ST1, HSPA1A, HSPA4, HSPB8, HSPH1, IFI16, IFI27, IFI44, IFI44L, IFI6, IFIT1, IFIT3,
IFITM1, IGF1, IGFBP2, IGFBP5, IL1A, IL1B, IL6, INAVA, INHBA, INHBB, IRF7, IRF9, IRS1, ISG15, ISG20, JAK1, KANK1, KLHL41, KRT19, KRT5, KRT6A, KRT8, KYNU, LAMA3, LAMB1,
LAMB3, LAMP3, LGALS3BP, LOXL1, LRRC17, LRRFIP1, MAGEA12, MAGEA3, MAGEA6, MAP1LC3B, MDM2, MECOM, MFAP4, MFAP5, MICAL2, MMP10, MMP11, MNAT1, MSX1, MT1M, MVP, MX1, MX2, MXRA5, MYBPC1,
MYL1, MYL2, MYO1B, NEU1, NID1, NPY1R, OAS1, OAS2, OAS3, OGN, OLFML3, OXA1L, PCOLCE, PCP4, PEG10, PIEZO2, PIGP, PLAC8, PLIN2, PMAIP1, POSTN, PRAME, PRDX6, PRSS23, PRSS8,
PSMB8, PTGS2, RGCC, RRAGA, RRAS2, RSAD2, RTCA, S100A10, SAMD4A, SAMD9, SCGB2A1, SCNN1A, SCUBE2, SEC14L1, SEMA3B, SERPINA1, SERPINA5, SERPINB2, SERPINH1, SFTPD, SH3BGR, SH3GLB1, SIRT3, SLC2A5, SLC35E3,
SLC38A1, SLC7A11, SLPI, SMPX, SNAI2, SOX4, SP100, SPATS2L, SRPX, SST, STC1, STC2, TAP1, TFPI2, TGFB3, TGFBI, TICAM1, TIMP1, TIPARP, TM4SF1, TNFRSF10B, TNIP1, TNNC1, TNNC2, TNNT1,
TPBG, TRIM22, TSPAN7, TTN, TUG1, UBE2L6, UCP2, USP25, VEGFA, VSNL1, WDR26, WFDC2, WIF1, ZDHHC11, ZNF195, ZNF281, ZNF706

Down-regulated or lower (246):
ABCC4, ACAT2, ACTR6, AKAP8, AKR7A2, AMD1, ANKRD10, ANP32E, APOC2, AR, ARB2A, ARG1, ARHGAP19, ASF1B, ATP8A1, ATP8B1, AURKA, AUTS2, AZU1, B4GAT1, BASP1, BCL11A, BEX3, BIRC5, BLM,
BSPRY, CALML5, CALR, CBR3, CBX3, CCNA2, CCNF, CDC20, CDCA3, CDCA4, CDH3, CENPU, CGA, CHEK2, CHI3L1, CLC, CLDN8, CLU, CNR1, CRYBG3, CTBP2, CTNNAL1, CTSG, CTSW, CXCL14,
CYB5A, CYP2C9, DACH1, DBF4, DCT, DCXR, DDHD2, DDX39A, DEGS1, DEK, DHCR7, DIMT1, DLGAP5, DSC1, DTYMK, EBP, ECHDC2, EFNB2, ELOVL6, ENC1, ENO1, EXOSC9, F12, F2R, FABP7,
FADS2, FASN, FBXO3, FIS1, FLOT2, FOXC1, FOXM1, FRAT2, FTO, GAL, GALNT7, GATM, GCA, GINS2, GLTP, GPM6A, GTSE1, HACL2, HADH, HAL, HAUS2, HMBS, HMGB2, HMGCS2, HNRNPH1,
HNRNPL, HOPX, HOXC6, HPF1, HPGD, ID4, IKBKE, ING3, INSIG1, INSM1, IQGAP2, ITGB3BP, JADE1, JMJD6, KAT7, KAZN, KIF15, KIF1B, KIF20A, KIF4A, KIFC1, KLHL21, KRT20, LBP, LBR,
LEPR, LIG1, LIMCH1, LONP2, LRIG1, LSM4, LTF, MAN1C1, MAP3K5, MAP7, MBP, MCM7, MCUB, MDC1, MMP12, MYB, MYCN, MYLK, NANOG, NARF, NCAPD2, NCAPG2, NFASC, NMT2, NR1D2,
NTRK2, NTS, NUSAP1, OIP5, P4HB, PAFAH1B3, PDZD8, PDZK1IP1, PF4, PLK1, POLD2, PPA2, PRC1, PRDX2, PRG2, PRKACB, PRKAR2B, PRKDC, PROS1, PRPS1, PRR11, PTPRN2, PTPRZ1, PUF60, QKI,
RAB20, RAD21, RARRES1, RASSF1, RBM3, RCN1, RFC2, RGS1, RNASE2, RNASE3, RPA3, RPS4Y1, RPS6KA5, RRM1, SEC63, SFPQ, SGMS1, SLC27A2, SLC29A1, SLC37A4, SLC4A4, SNRNP40, SNRPG, SOX9, SP3,
SPCS3, SPINK2, SRGN, SRSF3, SSBP2, ST3GAL5, STXBP2, SUCLG2, SUV39H1, SUZ12, TACC3, TARP, TBC1D5, TCFL5, TECR, THUMPD1, TMC5, TMEM106C, TMEM123, TMEM168, TMEM45A, TMPO, TNIK, TOP2B, TOX3,
TSPO, TYRP1, UBE2C, UBE2S, UGT2B15, UGT2B28, USP1, USP48, VCAM1, VNN1, VRK1, WASHC4, WDR7, WWOX, XPNPEP1, YKT6, ZBTB20, ZBTB24, ZDHHC6, ZNF274, ZNF721
